# PDGFRB knockdown 96h HT29

Organism: Homo sapiens
Source: Enrichr library L1000 Kinase and GPCR Perturbations
Set type: genes differentially expressed after knockdown, knockout, mutation or overexpression of the named gene
Resource: https://clue.io/

Up-regulated or higher (300):
ABCA2, ABCB1, ABCC9, ABI3BP, ABO, ACAP1, ACKR5, ADAM22, ADAM30, ADAMTS6, ADCY1, ADRA1A, AIRE, AKR1C4, ALLC, ALPI, AMELY, ANKFY1, APOOL, ARFGEF2, ARFRP1, ATAD3A, ATG4B, ATP2A2, ATP2B3,
ATP6V0A1, ATP6V1D, ATPAF2, ATXN7L1, AURKA, AVPR1A, BAHCC1, BAIAP2L2, BEGAIN, BIRC7, BRS3, BSN, C14ORF56, CABP1, CABP5, CAMK2A, CAMK2B, CARD14, CBR1, CCDC102B, CCDC82, CCL7, CCT8L2, CCZ1, CD5L,
CD84, CDH8, CDK8, CDS1, CEND1, CHD5, CHGB, CHRNA4, CHRNA6, CLUL1, CMKLR1, CNKSR2, CNTN6, CPNE6, CRHR1, CRHR2, CTC1, CYP2U1, CYTH4, DCAF1, DCAF6, DDR1-DT, DELEC1, DGKG, DHX38,
DKFZP434C153, DLG3, DLGAP2, DLX4, DNAH9, DOCK5, DOP1A, DOT1L, EFNB1, EHMT2, EIF1, ELAVL4, EMC1, EMX1, ENOPH1, EPHA5, ERC2-IT1, EXOSC2, EYA3, F2RL3, FBXL15, FBXW10B, FCGR1A, FCN2, FETUB,
FEZ2, FGD2, FKBP14, FMO5, FN3K, FOXE3, FOXG1, FRMPD4, GALK2, GFOD2, GGA1, GLP2R, GMPPA, GNAO1, GNG13, GPR75, GRIN2B, GRIN2C, GRM1, GRPEL1, GUF1, GVINP1, HDGFL3, HEXA-AS1, HIBCH,
HMOX2, HNF1A, HNF4A, HOXA2, HUWE1, IBA57, IDH3G, IFNA17, IFNA2, IGH, IGHA1, INPP1, ITPKB, KALRN, KAT8, KCNA1, KCNA4, KCNAB2, KCNB2, KCNJ5, KCNJ6, KCNK13, KCNV1, KIF21B, KIF5A,
KLHL21, LILRB5, LINC01711, LOC100130741, LOC257152, LRTM1, LYRM4, MAGEC1, MAN2C1, MAP1A, MAP2K5, MCF2, MCOLN1, MEPE, MGC4859, MIR600HG, MKRN3, MMP24, MOAP1, MPC2, MROH9, MYH15, NCR3, NECAB3, NELL2,
NOVA2, NOX3, NPFF, NR2E1, NTSR1, NUP133, NYX, OGFOD2, OLFM1, ONECUT1, OR12D2, OR2H2, OR51E2, OR7A17, P2RX2, P2RX3, PAK6, PAQR5, PART1, PAX4, PCDH11X, PCDHA6, PCDHGA11, PCDHGB6, PCGF1,
PECR, PGP, PHF24, PKD1, PKD2L1, PLCB2, PLSCR3, PNPLA6, POLD4, POMP, PON1, PPBPP2, PPFIA3, PRB3, PRDM13, PRG4, PRMT8, PRR5, PRUNE2, PSEN2, PTPRN, QTGAL, R3HDM1, RAB11FIP2, RAB2A,
RAB3A, RAB4B, RAD21L1, RGS6, RIMS3, RPL17, RPL3, RREB1, RS1, SARDH, SCAND2P, SCGN, SCN8A, SDHB, SEC14L5, SEC24D, SEMA4F, SEMA4G, SEMA6D, SH3TC2, SLC11A2, SLC17A7, SLC25A42, SLC28A1, SLC30A3,
SLC35A1, SLC6A5, SLC8A1, SMIM7, SNTG2, SOCS1, SP100, SP110, STARD8, STIM1, STUM, SV2B, SYN2, SYP, TAAR3P, TAS2R4, TBR1, TBX10, TEX41, TIMM44, TMEM151B, TMPRSS5, TNFSF12, TP53AIP1, TRADD,
TRAPPC9, TRBV10-2, TRIM62, TRMT61A, TRPC4, TTC39A, TUBAL3, UBE2Q1, UBE3B, VCPIP1, VENTXP1, VGLL3, WDR3, WDR59, WDR7, YJU2, ZFR2, ZNF154, ZNF225, ZNF337, ZNF343, ZNF529, ZNF710, ZSCAN5A, ZZEF1

Down-regulated or lower (300):
ABL2, ACR, ACRV1, ACTG1, ADARB2, AGAP2, AGO4, AKAP3, AKAP8L, ALG6, AMBRA1, ANO2, APH1A, AR, ATP10B, AVPR1B, BICD1, BMP4, BRAF, C12orf43, C19orf73, CADM4, CBX5, CCDC93, CCHCR1,
CDC73, CEBPB, CHD4, CLEC2D, CLN6, CNDP2, CNOT4, COG2, COL19A1, CPT2, CRYBB3, CRYGC, CST8, CYLC2, DBR1, DDX28, DGCR8, DNAAF8, DNAH2, DNAJB12, DPY19L1P1, DR1, DRD2, E2F3, EDN2,
EEF1A1, EEF1G, EIF4EBP2, EIF5, EPHA2, EPM2A, ERBB3, ERBIN, ERGIC3, ERP44, ESRRB, ESS2, EXOC6B, FABP5, FAM120C, FAM3A, FAM66D, FLJ11710, FLJ13224, FMO6P, FNDC8, FTCD, GABARAPL3, GARNL3, GDAP2,
GDF11, GIPR, GJA9, GLI2, GNL3LP1, GNRH1, GPATCH4, GPER1, GPR135, GPRIN2, GRIA4, GRK4, GTPBP8, H2AC15, H2AP, H2BC11, H2BC13, H3-4, H3C1, H4C4, H4C6, HADH, HAUS5, HELLS, HINFP,
HLA-DRB1, HLA-DRB6, HLA-E, HMGCS1, HSD17B10, HYDIN, ICMT, IL23A, IPO5, IQSEC3, ITCH, KCNIP1, KIAA0087, KIAA0509, KPNA1, KRT32, KRT35, KRT83, LATS1, LCAT, LHX1, LMBR1L, LOC100130331, LPCAT3, LRRN2,
LSM14A, LYZ, MAPK8, MAU2, MCM3AP, MED4, MEX3D, MICAL1, MMP16, MPIG6B, MRPS7, MRTFA, MS4A5, MSH6, MTMR1, MTMR10, MTMR3, MYCN, MYOM2, MYOZ3, NAGLU, NAT8B, NET1, NKAPD1, NOL10,
NPAT, NR2C2, NR2F6, NR6A1, NRF1, NRL, NUFIP1, NUP155, NUP214, NUP85, OBI1, OR7C1, OSGIN2, OTOF, PADI4, PARG, PBX2, PCDHGC3, PDX1, PEX5, PFDN6, PGAM1, PGK2, PGM1, PHAF1,
PHTF1, PIK3R4, PKD2L2, PKP3, PLA2G2E, PLEKHH3, POU3F1, POU3F3, PPCDC, PPFIA4, PPP1R2C, PPP4R2, PREB, PRKAG2, PRKCA, PRODH2, PSMA2, PSMD4, PTPRS, RAD54L2, RBM48, RFPL3S, RFX3, RIF1, RNF216,
RNH1, RPA3, RPL10L, RPL12, RPL13A, RPL19, RPL23A, RPL27, RPL30, RPL32, RPL37, RPL39, RPL41, RPL5, RPL7A, RPL9, RPLP0, RPLP1, RPS10, RPS16, RPS18, RPS19, RPS20, RPS23, RPS24,
RPS27, RPS29, RPS3, RPS3A, RPS4X, RPS6, RPSA, RRP1B, RRP8, RYK, SAMD4A, SEC14L4, SETD2, SFSWAP, SGPL1, SHC3, SLC35D2, SLIRP, SLIT3, SMARCC1, SMC3, SMC4, SMG6, SNX6, SOS2,
SPTLC2, SRF, SSX5, SULT1C2, SUPT16H, TAS2R3, TCL6, TFIP11, THNSL1, THOC5, TIMELESS, TLE1, TLL2, TM9SF2, TNFRSF9, TNP1, TOP3A, TP53BP1, TPT1, TRIM17, TSPAN2, TSSC4, TULP2, UBE2A, UBE2D1,
ULK4, UMPS, USP27X, UTY, WASHC5, WDHD1, WIPF2, YAF2, ZBBX, ZFP30, ZFTA, ZHX3, ZMYM6, ZNF10, ZNF197, ZNF202, ZNF253, ZNF384, ZNF391, ZNF460, ZNF484, ZNF613, ZNF79, ZSCAN12, ZXDB
